Organism: Mus musculus (genes given as human orthologs)
Source: Harmonizome dataset RummaGEO Gene Perturbation Signatures
Set type: gene perturbation
Association: gene-gene perturbation associations by differential expression of genes across RNA-seq samples from NCBI GEO
Measurement: gene expression by RNA-seq

Increased expression (952):
RAB17, KCNK5, MEX3B, HDAC7, KCTD1, GCN1, COX6A2, ALG2, ABCA4, RXRG, FAM169A, PEX26, RBMS2, CILK1, CAND1, EXOC3L1, KIF18A, SYNE4, PCSK4, TIMP3, PARD6B, AP1S3, HSH2D, CACNB2, F2R,
PTPRF, ARHGAP21, CDC14A, FAM3B, DGKE, CCDC127, JADE3, SIRT3, VIT, B3GALNT2, SLCO4A1, TEX2, CCN5, NUDT12, NEXN, RMND1, NECTIN3, DYRK3, PTCH1, EEF1G, CBX5, HAS3, EFNA4, BTBD3, RNF144A,
BCL7A, ZKSCAN1, RPL24, GID4, RHOBTB3, NANOS3, FEM1B, UBAP2, SLCO5A1, HTR2A, CIMAP1B, PRRG1, PLEKHA7, MIPOL1, CEP44, RNF151, CCSER1, PDE7A, HNRNPDL, CEP97, BOC, ZBTB16, DAPP1, CEP41, UGCG,
SPDYA, NBEA, ZC3H12B, CPSF6, PLSCR4, UBAP2L, SLC24A3, YARS2, SPATA7, CCDC92, SLC44A5, DCAF1, PRR3, TTC21B, ENG, GATA1, LEMD3, SHOC1, ATG16L2, THSD1, CBX3, CPSF4L, TRPA1, CAPRIN2, GASK1A,
PDLIM1, CENPV, PLA2G6, DNAJC28, RAD54L2, PHLDA2, ZBTB40, CPE, SOCS2, PODNL1, HGFAC, ZYG11B, VLDLR, ZFP57, BTG3, EML4, NANP, ATL3, FAAH, NKG7, RNF138, INPP4B, DAB2IP, TMEM138, ITGB1BP2,
NFE2L3, MECOM, RAMP2, RFX7, RAB38, IDH2, HEMGN, MFSD2B, RUFY4, ELL2, MEI4, ZBTB39, GJC2, RHBDL1, CHKA, ADGRL4, MYL10, CORT, DCUN1D4, RTP3, CCND2, TBXA2R, PMCH, ATP5MC2, SRPK1,
DCN, NPAS4, MAOA, COL11A2, ADCYAP1R1, NPHS1, GRAMD1C, SUGCT, TRIM25, HMGA2, ZNF184, ABL2, PROSER2, GPR37, RGS1, CAND2, SLC25A51, RPL21, PAQR8, NYNRIN, CXXC5, ZEB1, HNF4A, BCL11A, CYP1B1,
ZNF704, ARFIP2, SERPINI1, C5orf34, ZMIZ2, RGS12, SCARA3, KCNQ5, SMCO1, LTBP3, PF4, PRKCQ, CRPPA, MZT1, AHCYL1, SEPTIN6, ALDH3A1, VANGL2, RBPMS, MSH6, RASAL1, LHFPL5, ZMYM1, FADS1, FAM185A,
SLAIN1, SKP1, ALPK2, DTL, LOX, C10orf88, TET1, AK5, EPHB6, ZSCAN12, MEGF10, ZNF606, HMGN1, CC2D2B, GTF2H3, PGR, CAVIN1, INSIG1, IRAK1BP1, LUZP1, BZW2, ICAM4, MSRB3, BICD1, PAM16,
KRT10, LRRN3, PRIM1, HDAC2, ZNF3, MBTD1, NOTCH3, GABARAPL1, PDLIM3, INTU, MGAT4A, NEDD4, DZANK1, VGLL3, CSGALNACT1, GMNN, MFSD2A, ANGPT1, PLCB4, FKBP9, AFF3, FADS2, MACROD1, MAMDC2, FRMPD1,
TSPAN13, KLF10, C6orf141, COL18A1, CITED4, CD27, KIAA1958, NR4A2, TRIM58, IL12RB1, AK1, AKAP8, FGF10, FBXO42, RBBP9, CTH, C20orf141, SLC45A3, PKD2L1, FUT8, GALNT3, C11orf65, ADAMTSL5, CSNK2A2, VWA7,
BLTP3A, FBXL18, NNT, LRP8, PLCG1, CD55, MCM8, TRIM37, GCLM, USP24, TNKS2, SYDE2, STMN1, SELE, ADGRL2, HOMER2, KCNG1, RAG1, NT5C3A, MEIOSIN, TRUB1, CPA3, CRYZ, NAPB, HTR7,
MSMO1, ICA1, GSTT1, PLA2G12A, INTS2, FGF5, DSEL, CHD6, MMD, LPO, C2CD4D, TMEM67, UBE2O, KLHL26, GALNT6, WHRN, TARDBP, ADGRG7, EGFL7, OVGP1, KDM2B, PRDM5, TGIF2, LEKR1, AWAT2,
BPIFC, PNCK, SLC22A23, ITGA2B, URI1, WEE1, GLIPR1L2, CASP3, PRDM15, SHFL, SPRY1, ZBTB10, CIPC, TNIK, C12orf75, HLF, CEP43, ZNF507, RCOR1, MCF2, AMER1, PTPN3, MSI2, CRIM1, GTF2I,
SLC1A4, PCYT2, PLOD2, WDR6, NRIP1, PEX13, NTN4, CCN4, CAMSAP1, RNASE12, SQLE, SMS, SPAG6, ZDHHC15, HGF, CAMSAP3, GPRASP3, SREBF2, PARP1, VOPP1, TNRC6C, PDYN, NEMP1, PRRC2B, S100PBP,
WDR19, PMAIP1, PUS10, UNK, USP28, ASF1A, EPHB2, LRRC1, ICE2, MTA1, EHMT1, RTKN, NRTN, ARHGAP32, DUSP4, ZNF189, DNAJC22, LRRC75A, LMO7, SKP2, GPT2, GZMH, EYA3, BCR, LRRC70,
ADNP2, MMP23B, P2RX3, CAMK2D, TNIP3, LYRM7, DMPK, PDE5A, SETD7, ZRANB3, DNAL1, CAMK2B, CACNG2, C1orf159, DRC3, ISLR, ELAPOR1, FLVCR2, YBX2, MS4A2, TRIM2, LRFN4, VEGFB, CEMIP, HIPK4,
ALDH8A1, LARP6, CMC4, RBBP7, NAA30, ACHE, LZTS2, RABL2B, UBE2E3, NIPA1, MORN4, CACNA1A, BCAT1, POLR3K, H2AC1, GLIS2, SHROOM4, SLC35D3, RPGR, MTNR1B, MED12L, AFF4, KNTC1, MESP2, TPM1,
TRAF4, NCKAP1, ST3GAL5, NMNAT2, RPUSD2, WDR59, SELENOI, DHX30, GPSM1, TMTC2, LCK, CELSR1, SIX5, PRRG4, SPATA25, UBE2G1, CBX6, RFX3, SPAG4, BRCA1, YPEL1, DHCR24, ARMCX2, RPS13, RBM12,
GRAMD2B, ARFGEF3, MBD4, BRD3, HMGCS1, ADGRA3, UHRF2, SLIT2, SLC30A2, LRTM3, TMEM121, DACH2, HAVCR2, DLG4, COPS2, ARMCX1, CYP11A1, STXBP4, MAP9, AK4, CDC42BPA, PCSK9, SPNS2, BRD1, ZFTA,
GCNT1, AGO2, WDFY4, OR10C1, CCN3, MMGT1, PRPS2, RORA, SHISA8, USP6NL, KIF7, PRORP, KDM5A, EIF4E1B, PRR5, FLRT1, USP44, PPIC, GAREM1, TRPC6, ZCCHC18, SCIN, LYPLAL1, LAMA5, LDLR,
RBM48, PANK1, SLC25A33, IRAG1, PRXL2A, POMGNT2, GP1BA, RIDA, RPL5, TFRC, SH2D5, GEMIN8, PERP, FGF23, PLEKHA5, ARHGEF40, CYB5D1, RGS7BP, STUM, ECHDC1, RND2, PGLYRP2, PBX4, TPK1, KIF20B,
TDRKH, RAB27B, PDSS2, ERCC2, PIK3IP1, GCSAM, PEG10, TNFSF4, TGIF1, CLIC4, SDC2, B3GNT5, ARHGAP29, FASN, AEBP1, PLEKHA6, MRPL23, CBFA2T2, RNF2, DPF1, FYN, ZCCHC2, EFEMP1, ZNF664, GIMAP1,
SPINDOC, CACNA2D1, DDX6, PEBP1, UBA2, C21orf91, CBX1, TYRO3, FBF1, DNAJC6, HGD, PALB2, TMEM91, OCIAD2, TJP1, ADAT1, ITM2A, HIBADH, SFRP1, PRPF8, PLAAT3, LRCH2, TUBGCP6, MLPH, GTF3C2,
JSRP1, TFR2, SRL, LRBA, GCK, ANKRD40CL, SLC35F2, CRB3, TANC2, UACA, C7orf57, FGFRL1, ESM1, MIGA1, HSPE1, GABBR1, TTPA, CYP51A1, ARL5B, CD96, APBB2, ZNF365, KCNJ13, BAIAP2L1, NACC1,
MAP7, ZC3H7B, CRYZL1, JAKMIP1, PTGER4, EDA, FBLN2, TONSL, ZNF48, TIMELESS, SLC22A3, SOX4, KIAA1549, CBFA2T3, CXCL12, PODXL, TRIM28, LYPD6B, DDX51, BGN, TMEM215, P4HTM, ZNF449, MAGEE2, ZNF395,
INAVA, SAMD5, NIPAL1, ZMYM3, ARHGAP5, RO60, TMEM45A, KAZN, ADGRG1, SV2C, AEBP2, GNAZ, SPRY4, KLHDC7B, GRB10, CMYA5, SLC19A2, UBFD1, SLC7A3, TSPAN3, TLK2, PDZD7, ACSL3, ARHGDIG, DYRK2,
CCT8L2, PCGF6, RFLNA, HDDC2, FGF3, MCCC2, MTHFD2L, USP19, ZBED4, MYCN, RAB4A, GTF3C1, MORF4L1, BCL9, PLS3, AKIRIN2, NUMA1, KLHL30, TFAM, GABRR2, CFAP418, PBK, COBLL1, FUBP3, PRKG1,
ARHGEF9, RGS9BP, HOOK1, KLF16, EIF4EBP3, IL12RB2, IGLL1, ZFP2, MYCT1, PATL2, AASDHPPT, PAWR, ARMCX6, SLC16A6, SMO, ARHGAP6, GJA1, STYK1, GHITM, REC8, HMGN3, GORAB, FLT3, KANK2, L2HGDH,
STXBP1, PELI2, CNNM2, LEFTY2, CABLES1, UHMK1, ST18, CRACD, DMWD, GUCY1A1, TAP2, BAG4, FSIP1, KLF1, IKBIP, SHC4, PIP5K1A, CARMIL2, GOLM2, THBS2, SV2A, KIT, HNRNPA0, WNT9A, AOC2,
FBXO3, MDFI, PCGF2, IDI1, HAUS3, PARD6G, SDR39U1, SLCO3A1, CDC37L1, ITGA6, XPO7, SERPINE2, REPIN1, ABL1, FSBP, SIPA1L1, CRLF1, MAST4, DGKI, OBSCN, PHF20, MYO3B, PCDHGA11, ARPP21, MPO,
LYPD1, SYN3, KDM5C, ELOVL6, ARMC10, CORO2A, PKP2, CEP152, SHANK2, GREM1, IL33R, AHCTF1, SEPTIN11, RNF145, JMY, PAIP2B, IL27RA, PDXP, TNFRSF10B, IL5RA, PHGDH, ANKRD63, TDRD12, SYTL5, NRARP,
MKRN3, DNAJB4, COQ2, KCNF1, SLC18A1, HMGCR, ZFPM1, PTPRD, C3orf18, RIPOR1, MARCHF6, MYL6B, EDA2R, TBR1, RRAGB, TMEM9, ENKD1, ACADL, PDZRN3, ART4, ZMYM4, RCN1, ZC3HAV1L, TOM1L1, TAL1,
CSRP3, DLX6, ACSF2, ERF, NIPSNAP1, PEAR1, IKZF5, SLC17A9, POLE, PPP1R13L, C1orf50, GPAM, NANOS1, WDFY1, ETV4, FUT1, ISM1, GP5, OLFM3, NMUR1, OPTN, CLNK, N4BP3, XNDC1N, CA2,
CBX2, HNRNPA3, SLC7A6, ZNF251, FAM216A, TOR1AIP2, TRMT10A, IL6, BEND4, ZNF280B, PRKCE, TTC8, RNF222, INTS1, SLC43A1, EPOR, CCL25, ARHGAP35, RTN4R, C1orf21, BCL7C, AHDC1, VWA5B1, BAG2, SLC24A5,
ITIH2, TBP, ABHD14A, BCL2, CD248, MEX3A, RIC1, RTF1, TSLIG2, GPR171, LURAP1, TEX9, TFDP2, CREB5, LIPT1, IQGAP2, FAN1, POFUT3, C12orf42, MPL, PTGDS, LAMP3, CIBAR1, SLC2A3, RCOR2,
HYAL3, AKR1E2, KHDRBS2, RMI2, TMEM217, CNOT1, CENPK, IL17C, PDE1C, TERF2, JMJD4, HTR1B, MLLT3, BAHCC1, CEP68, KDM1A, SEPTIN1, PABPN1, CDKL5, RUNDC3B, PRKCA, MGP, ITGB3, ABLIM1, SLC18A2,
TMEM44, NLRC3, FUBP1, BCL9L, OXCT1, RPS27A, CELSR2, EPDR1, COL6A2, FRMD6, TMEM8B, ANKRD10, AMIGO2, HEPH, PIDD1, RHEBL1, FBXO45, CCDC18, C20orf202, RNF168, SAMD4A, STC2, KLHL42, ZBTB21, MAPK1IP1L,
RPL10, GFI1B

Gene set: GSE156115_0_v_3_igf2_mouse
rnaseq wild type cd11b cd11b+ cells vs rnaseq igf2bp3 ko lin cells (RummaGEO, )
Study: GSE156115
Link: https://rummageo.com/term-search?q=GSE156115
